# CPC017 MCF7 24H-geldanamycin-10.0

Organism: Homo sapiens
Source: Enrichr library LINCS L1000 Chem Pert
Set type: genes differentially expressed after treatment with a drug or compound
Resource: https://clue.io/

Up-regulated or higher (214):
SRC, KCNK5, EIF1AX, APLNR, BLCAP, MAGEB2, DCTN5, NAXD, CYP2A7P1, FERMT2, KAT6A, C5, SLC38A6, ZWINT, CEP68, CLASP2, CLCN7, PRX, INTS9, ANXA2P2, CYP1A2, RABL6, STIMATE, CALU, LOXL1,
GYS1, ZWILCH, DPM2, ARHGAP28, MELK, ANXA2P1, IQGAP1, TG, CST8, CFH, FAM163A, BIRC2, SIKE1, CACNA1D, HSPA13, AKR7A2, NOL3, AAK1, COMMD4, AURKA, ZXDC, ERC2, SPINK2, SRPK3, PAGR1,
AMFR, DUSP9, SLC22A1, ELP4, CNDP2, ADCYAP1, CRLF1, RNASEH2A, ZXDB, CASP10, FADS3, CDC25B, DTL, RELB, CCDC144A, AKIRIN2-AS1, ETV2, GTF2H3, CRYZ, H2BC5, HIGD1B, IDUA, CRHR2, CAPN1, PKP3,
ADCY9, FOSL2, SLC30A10, DDR2, POLR3F, L1CAM, HBS1L, CS, PPIG, GAR1, CEP63, DSG2, CAST, EPHX2, SERPINB13, KCNK10, NPAS1, GTF2I, BARX1, SSTR3, IGF1R, CLU, ADH5, PLS1, ARHGAP22,
AKT1, CCKBR, ELK1, DICER1, DENR, PLXNB1, AP3S2, ARID4B, BATF, SNAPC3, RASGRF1, GNAI2, FBXO24, ADCY3, IFI44L, SUGCT, POLR2J, GPER1, CLEC1B, CXCL10, KCNK7, NKAPD1, GRIK1, ALDOA, CRH,
GOSR1, PLXNA1, SPACA9, AMOT, CDK16, QKI, ENSA, CAPN10, C21orf91, HIGD2A, CD40, RIMS2, PPARD, OGFOD2, NPAS2, CALD1, CUL5, FRS2, ECH1, AGPAT3, IER3, PLCB3, RFPL2, CALM2, SOD2,
CYP2E1, CAMK2B, LARP1, PROS1, MRPL12, SLC3A2, ADAMTS12, EP400, CHD5, FGA, SOX11, BORA, CLEC4A, PLXDC1, GREM1, HECA, CDKN2D, RPL18, GLRX, VCAM1, SLC29A1, ESR1, DCPH1, IGFBP1, PTGES,
MYLK, ALDH3B1, ACTB, UGDH, SPPL2B, ACHE, CYP2D6, CCNL2, ERG28, SHC1, MIA2, SLC38A7, TLCD3A, GTF2F1, TP53BP1, CA12, ENTREP3, PDLIM2, PLSCR2, CNOT8, C11orf58, CCNA2, AMZ2, APOE, WDTC1,
HSPH1, ALDH9A1, PODXL, DST, CLPX, APIP, SPRED2, TRIM13, ZNF586, ALPG, CCT6A, CNOT3, RAB21, FBXL6

Down-regulated or lower (166):
POLR1HASP, ZNRF4, IL1B, HGFAC, ASB4, DDX6, DGKA, RIGI, ARF1, EXTL1, SLF2, E2F3, ABHD2, ABCA7, ANK2, GABRG2, BGN, POP4, HPGDS, CCHCR1, GH2, ARL1, ARL6IP4, EED, CHST3,
CD320, THAP11, CBX6, GABRQ, CYP2W1, ATG2B, MACF1, GAS7, AMDHD2, GFRA3, PECR, CCDC93, URI1, BCLAF1, CYB561D2, NPM1, H2AC4, DSCC1, CCNB2, HLA-DRA, AIP, ARFIP1, ZMYM2, GNA11, ZP2,
PRKACA, ESRRA, FTCD, GPER1, CTTN, TMCO1, CDC42EP2, GH1, AMH, ZNF862, ALOX12B, ZSCAN12, H2AC6, IPO13, MRPL19, ADAM22, GRAMD4, UBE3C, MNAT1, GUCY1A2, TRIB3, AGFG1, GFER, GART, ARNT,
PAICS, GABBR1, ACKR1, FGF2, FEM1C, ATP2B2, CTNS, RRP8, ACAT1, APP, CAPN2, CDC25A, IKBKE, CD86, ARAP3, DPP6, LRBA, C2CD5, ATP2C1, ZYX, NUP133, GRIK3, GRM2, GOLGA7, ALCAM,
COBLL1, ATP6V1D, CHMP6, INTS13, DCAF8, ADGRE3, NTRK2, SLC45A2, ALX4, NRAS, AIF1, GNL2, GAS2L1, SMNDC1, CCT3, GIP, FER1L4, ANXA2P3, HLA-DMA, ST3GAL5, RFX5, RPS6, DNAI1, CNOT4, AKR1B1,
FCGR2C, TRAM2, CLPTM1, PSMG1, ACTR5, EIF4EBP1, AAGAB, GPX7, ZNF839, FRMD4B, ASTN1, FPGT, ACOT7, CCT5, SHLD2, RRS1, ARHGEF2, APOOL, TSPAN4, BCL6, ZSCAN16, ANKEF1, EHMT1, LPGAT1, APBA2,
GPC4, CSH1, GOLGA6A, WNT6, APC2, CDC40, FOLH1, ZNF84, DZIP3, TNIP1, GRIA3, BAHCC1, DICER1, HSF1, CFLAR, GMFG
